Set: PPARA knockdown 96h MCF7
Species: Homo sapiens
Database: Enrichr library L1000 Kinase and GPCR Perturbations
Set type: genes differentially expressed after knockdown, knockout, mutation or overexpression of the named gene
Resource: https://clue.io/

Up-regulated or higher (300):
KLHL35, WDR25, SP4, NOS3, KCNJ10, ZNF292, TPPP, GALR2, GGCX, KMT2D, SLC6A7, LCOR, AGPAT4, AKAP13, SLF2, TBR1, FFAR3, HTR1A, DOCK6, VPS11, MED6, HTATSF1, NAGLU, KRT19P2, CSH2,
HERPUD1, CTDSP2, ABCD1, APOO, MEF2D, NOTCH3, MAP3K19, NR3C1, PACSIN3, ADAP2, EIF2B5, SLC1A4, SNX2, TIAM2, DPY19L1P1, CARS1, BBS9, RASGRP2, ASAH1, ZBTB14, CEP43, ALG13, DNAJC4, WIPF2, MARF1,
SMIM14, THAP4, ZNF35, TXNRD1, SLC18A3, GPR85, RBM28, VPS9D1, CEP164, PRLR, KRT17, PHEX, PSME3IP1, CHD1L, IL9, FAIM, MTHFSD, PLA2G1B, AMBRA1, MRPL58, ZZEF1, NUP160, GSTM5, CCNB1IP1, SRRD,
PLEKHA8P1, ERCC2, BICRAL, ZNF41, LGI2, MAMLD1, SLC26A1, CCDC90B, ESRRG, SOCS7, TSPYL1, PPP1R16B, MAP7D1, DDX49, NOVA2, MCOLN1, GP1BB, HOXA6, MARCHF5, LOC100507424, CIRSR, HS3ST3B1, BAG2, HSPA9, XYLB,
ZXDC, SLC25A14, ABCC9, GFRA2, SLC25A30, MAFK, TTLL7, ATXN7L1, CCZ1, SHMT2, LRIT1, CSF2RA, MRNIP, PARG, ZBTB24, H2BC12, CYP20A1, POLR3G, RPL23, FSCN2, MRPL44, TMED1, H2AC18, LRCH1, RPS2P45,
RFX1, RABEP2, H1-5, GLRB, CCAR2, PCDHGA11, SUSD6, HLA-DRB4, GAD2, IBA57, FEM1B, VPREB1, LOC220077, MRPL22, CTAG2, CYP2B7P, VPS53, ZNF614, CLDN18, PLEKHG3, SIRPB1, KCNQ4, PCDHA5, H2BC12L, SMIM2,
ADGRF1, KCNH4, ZMAT5, AMPD3, DNM2, GPATCH8, MACF1, H4C7, N4BP2L2-IT2, CA5BP1, ASCL3, HPR, ISCA1, HLA-DRB6, OPN1SW, ZBTB33, OR11A1, SLC38A1, AIPL1, HOXA5, ASCL1, INSIG1, LGALS13, GPR68, ACACB,
RORA, EMX1, EPB41L4A-DT, SAP30L, ZFAND6, FOXD3, RAD17, CLCN4, FNDC4, C4BPA, LRRTM2, COPS5, SSTR5, MPIG6B, GUCY2F, BRD8, RAB2A, COX10, BEST1, LLPH, NCOR1, AGTR1, PCDHA3, KPNA5, CDH20,
MED16, ZIM2, GOT1, RPS3A, CABP2, RGS1, DDO, PSMB8, TNFRSF14, MCM3AP, TSC22D4, CPT1A, PI4K2A, ST8SIA2, AQP9, ZNF518A, BPI, ME2, UTP14A, RTCA, TDRKH, NCAM2, COPS3, NBR2, VNN3P,
RNF31, TSC22D3, MTSS2, C8ORF60, KCNH1, RXYLT1, AGFG1, DUX4L8, HGH1, GPR135, CLDN14, OPA3, EIF3I, GFOD1, SLC50A1, ASH1L, RBP4, POM121L2, HDAC2, TOGARAM1, RPIA, NOTCH1, ZNF343, TOMM22, VAMP4,
MEOX1, ERI3, GPATCH2L, GCNT3, GGTLC2, OGDHL, ARHGEF2, MAU2, ADAM18, MRTFA, LCN1, GRIN2D, SLC38A12, MPHOSPH9, GABRA4, EEIG1, CHKA, PDE9A, BMP6, H1-1, ADIPOQ, FBXO24, GSC2, SETD4, PPY2P,
KCMF1, SNAI2, ICAM3, SOX1, LAMA1, RPS6KA2, CD84, PDHX, NOP14-AS1, P2RX3, GABPA, GARS1, FPGT, SEPTIN6, EIF3M, CD248, DGUOK, ZCCHC4, CCL25, CCDC70, RRP8, FGF8, IGLL1, OR2F1, KRTAP4-7

Down-regulated or lower (300):
ABO, ADAP1, ADGRA2, ADH5, ADRA1A, ADRB3, ADRM1, AFF2, ALDOB, ALDOC, ANKRD34C, ANXA2P2, AOX1, AP1S1, APEX1, APOC4, ARMCX2, ASH2L, ASIC1, ASIC4, ATAD3A, B3GNT3, BCKDK, BPNT1, BTN2A3P,
C13ORF41, C1R, C8A, C8B, CADM4, CAPN10, CARD10, CASKIN2, CASP8AP2, CCDC28B, CCT7, CDH8, CDKN2B, CDX4, CEMIP2, CENPB, CENPF, CEP72, CEP85, CHRNB3, CISD1, CLSTN2, CNN2, CNTN1, COLEC10,
CPS1-IT1, CRISP1, CSRP1, CTDSP1, CTNNAL1, CXADR, CYP2B6, CYP2C9, CYP2U1, DACH1, DCTN5, DDR1-DT, DDX31, DIAPH2-AS1, DMC1, DRG1, DUOX1, DUSP14, DYNLT3, E2F4, EFS, EIF4G1, ELF4, ENTPD6, EPB41L2,
ERC2-IT1, ESD, ESRP1, ETFB, EXOC7, F10, F2RL3, FAM186A, FAM66D, FBXO21, FBXO40, FEN1, FGF5, FHL2, FHL3, FOXE3, FOXF1, G6PC2, GAPDH, GDF3, GINS1, GLP1R, GNG10, GNL3LP1, GP6,
GPKOW, GPR45, GRIK5, GRIN2B, GRN, HDAC7, HDGF, HDGFL3, HERC3, HMG20B, HOXB9, HSD17B11, HYDIN, IFNA10, IFNA14, IFNA4, IFNA7, IFT46, IGHG1, IGSF9B, IL3, INPP5E, IRGQ, ITGB1BP2, ITIH4,
KCNAB1, KCNQ1DN, KCTD2, KCTD3, KDM5C, KIAA0509, KIF22, KIFC1, KIR3DS1, KLK11, KPNA3, KRAS, KRT13, KRT32, KRT35, KRT8P12, L1CAM, LCMT2, LHX5, LINC00574, LMAN1L, LOC100130741, LOC441601, LOC79999, LRRC41,
LRRC75B, LRRFIP2, MAGEB1, MAP3K3, MAP3K8, MAP4K5, MAPK1IP1L, MBD5, MED15, MFSD12, MICALL2, MKS1, MLEC, MMP16, MOSPD2, MPL, MPP3, MRC2, MRE11, MTERF4, MYBPC2, MYL3, MYO3A, MYRF, NDUFA3,
NDUFS2, NECTIN3, NF1, NIN, NIT2, NOC2L, NPAT, NPDC1, NPEPL1, NPFFR1, NRSN2, NRXN1, NSUN7, NUP205, NUP85, NXPH3, NYNRIN, OR10H3, OR5I1, OSBP2, OTULINL, OXT, P2RX6, P2RY4, P4HB,
PAX2, PCBP2, PCDH11X, PDE1C, PGF, PGRMC1, PHLPP1, PHLPP2, PLLP, PLSCR1, PNLIPRP1, PPIL2, PRKACG, PRO2012, PRSS1, PSMC3, PSME1, PSMG2, PTPA, PVT1, R3HCC1, RAD54B, RND3, RPGRIP1, RPL23AP32,
RPL29, RPL3, RPL7, RPL7A, RPS10, RTCB, RTF2, SARDH, SEMA3C, SEPTIN8, SERPINB13, SGCB, SHPK, SIGLEC5, SIRPG, SIT1, SLC10A3, SLC13A1, SLC19A4P, SLC22A2, SLC25A38, SLC5A12, SMAD9, SMARCAL1, SMR3A,
SNRNP27, SRD5A1, STK38, SUMO2, SUPT20H, SUPT6H, SVIL, SYN3, SYNGR1, TAAR2, TCP10L3, TECTA, TERF1, TEX11, TFF1, THRA, TIPRL, TM7SF3, TMEM109, TMEM204, TMEM238L, TMEM50A, TMSB15A, TNFRSF11A, TPI1,
TPM1, TRABD, TRAF2, TRAK2, TRIM9, TRPM8, TTBK2, TWF2, UBA1, UBC, USP29, USP49, UTY, VIPR2, VPS16, WASL, WNT10B, XRCC1, YME1L1, ZMYM4, ZNF154, ZNF157, ZNF34, ZNF780B, ZSWIM1
